Organism: Homo sapiens
Source: Harmonizome dataset Carcinogenome Chemical Perturbation Carcinogenicity Signatures
Set type: small molecule perturbation
Association: gene-small molecule perturbation associations by differential expression of gene following small molecule perturbation
Measurement: gene expression by L1000 assay

Increased expression (190):
ALDOC, GPER1, NUDT9, SLC2A6, HMGCR, PRR15L, TRIB3, NOTCH1, UBQLN2, DCUN1D4, CEBPZ, CBR3, E2F2, P4HTM, RRS1, ABCC5, ABHD4, CDC45, MEST, TCTN1, DDIT4, MTERF3, ELOVL6, PSMB8, STAP2,
AMDHD2, MTHFD2, GUCY1A1, CYCS, NFKBIE, CHN1, SQSTM1, TCEA2, CYB561, APP, DNAJB2, TRAPPC6A, RBM15B, TM2D3, ANKRD10, SOAT2, ATP6V1E1, RAP1GAP, CERT1, CBR1, NUPR1, PCBD1, LRP10, FOXJ3, RFNG,
CLOCK, CEBPA, STXBP1, MOK, SRC, TXNRD1, VGLL4, PPP1CC, COQ8A, FOXO4, EFR3A, PCK2, FBXO7, PYGL, SCYL3, IKBKE, TMEM165, HMOX1, PHKA1, RALGDS, ADGRG1, HDAC5, STX4, TNIP1, FAM8A1,
CDK7, EIF4ENIF1, FDFT1, OXR1, RNF130, SLC25A14, PGRMC1, NR1H2, KCNK3, GFOD1, SULT2A1, FAIM2, NSDHL, SCPEP1, DGCR2, WARS1, CLPX, PRSS2, ATF4, TTLL1, SH3D19, MVD, STBD1, ECH1, PRKCZ,
SLC12A7, CHEK2, UBE2L6, NTN3, FAM110A, TMEM53, SKIC3, FTH1, PPP2R5A, PNRC1, SNX7, ARL2, ASNS, SH3YL1, PLXND1, ARID4B, CAMLG, TBX10, MYC, MKNK1, YARS1, ARMCX3, AAMDC, SFTPB, SREBF1,
RGS2, EPHA3, LIN37, SCARB1, RAB21, IL22RA1, MMP11, SCD, EVL, CCDC85C, P2RX4, MXI1, EVX1, CEL, TMEM97, TIMM22, OSR2, ESS2, LTA4H, EEF2, SNX3, PFN2, MICAL3, MINDY3, NKAIN1,
SPRING1, PID1, NOL3, RNF113A, SCGB1D1, DEPP1, MFAP2, RPL18, PPM1H, ARHGEF10L, PDE8B, HABP4, CERS4, RRAGC, FBXL12, CORO1A, CALY, EMC2, ZFYVE16, ZCCHC2, EIF3L, PRSS58, VPS51, BCL2L10, KCTD15,
KLHDC2, CARTPT, CREG1, FNDC3B, ELP3, CD48, MEF2A, FMR1, HAGH, MBNL3, SETD1B, TIPARP, PRKCD, PIK3R1, PDZRN3

Decreased expression (202):
IARS2, ADI1, PLK1, TLCD3A, UBE2C, CD320, MYBL2, PSRC1, CDC20, HAT1, NUP85, KIF14, SLC35F2, LDHD, KDM3A, CCNA2, CHMP4B, NUP93, HACD3, IER3, AURKB, SLC7A5, BIRC5, SUV39H1, GRWD1,
PCNA, PSMG1, ITGAE, TUBB6, TUFM, RFC2, SQOR, PFAS, NCAPG2, POLE2, ST6GALNAC2, SNRNP40, RNASE7, YKT6, CDK1, MNAT1, POLR2I, DDB2, CTDNEP1, MAD2L1, TOP2A, ARID5B, MELK, PCCB, RBL1,
KIFBP, USP1, DCBLD2, DCTPP1, NIF3L1, NEK2, MRPS16, GOLT1B, MYCBP, NUAK1, RUVBL1, CTCF, MKI67, SHCBP1, CDK4, S100A13, ELAC2, ECT2, GEMIN2, BIRC2, IGF2BP2, KIF11, PDF, ATP6V0B, FOS,
EXOSC9, TFAP4, KIF23, H2AX, CCNB1, ZNF586, PRCP, FUT8, NCAPH, VRK1, NUP155, DEPDC1, MRPL19, EHHADH, CKS1B, TTK, EBNA1BP2, XPNPEP1, TCOF1, HEATR1, DNAJC15, SPA17, PIMREG, BOLA2B, STAMBP,
GPN1, CENPS-CORT, WDR77, AURKA, DARS2, DNAJC9, TCERG1, CHAF1A, FBXO5, LSM5, TFDP1, PPP2R3C, IPO4, FOXM1, CAB39, CRYZ, MAP4K4, TM9SF3, FPGS, LSM6, KIF15, RFC3, ITGA2, COQ3, GCSH,
PAFAH1B2, PSMD2, PPP1R8, KNOP1, TIMM9, RPIA, SLC25A2, TYW1, S100A3, LRPAP1, MCMBP, PECR, TBC1D10B, GLOD4, HCFC1, ERI2, PARP1, CDCA3, POLR3K, DHX30, PIH1D1, ACLY, BRCA1, GINS4, LORICRIN,
CCN2, TIPIN, MCM7, DOCK5, MYL9, NPDC1, CCNB2, POM121C, SPC25, ZNF175, PLSCR1, SHPK, CHL1, DLGAP5, CNTN1, DHRS2, HSBP1, GPR39, SLC35F6, FCGBP, CENPN, PPM1G, TSPAN4, MYBBP1A, BLM,
PARPBP, GTF2H5, SP3, PIGL, TCTN2, PLEK2, HMMR, ASF1B, TFF1, RNPEP, ENG, EPB41L2, ANXA7, ACKR1, CDK9, COA1, TFCP2L1, COPG1, MRPL39, APOO, KIF2C, AATF, TPM1, CENPE, DUSP6,
SSRP1, CTNNAL1

Gene list: CRCGN011_HEPG2_24H:P07
promethazine 40.4 um perturbation at 24 h in HEPG2 (Carcinogenome)
